# VDR OE HUMAN GSE5145 CREEDSID GENE 2944 DOWN

Organism: Homo sapiens
Source: ChEA3 benchmark signatures
Content: genes that go down after a single transcription factor is knocked out, knocked down or overexpressed (GEO study)

Genes (281):
SLC22A11, EEIG2, IFIT3, DTX3L, NMT2, NCOA3, SH2D6, SLIT2, FJX1, GBP1, FOXF2, RCAN1, FOXD1, ITPRIP, ATF3, PLA2G4A, GABRE, EID3, GUSBP3, NBPF9, RNF182, BAMBI, RGN, SLC9A9, PKIB,
PRPSAP1, CYTH3, CAP2, SCN7A, IFIT1, MAMSTR, DIRAS3, LIF, PTGER4, MIR30C2, ENDOD1, SPON2, TMEM131L, COL12A1, SORBS2, PSD3, TMEM185A, DENND6A, EMP1, SNAPC3, S1PR1, ARHGEF6, TBC1D4, WDR86, HEG1,
TMEM47, ANKRD44, INPP5A, FAM217B, GBP3, SNORA28, CCDC80, RGS4, EFNA1, MIR181A2HG, NPR3, KRABD2, KLF6, SH3RF3, PRRT2, SCN2A, MAP3K8, SERPINE1, HAPLN1, PLS3, SASH1, GALNT15, PRICKLE1, PAPSS2, SFRP4,
SGK1, LRRC75A, CAVIN3, TOX2, PDP1, MIR155HG, NNMT, MEF2C, FIBIN, ANKRD13A, HLF, NT5C1A, LINC00597, HS3ST3A1, UROD, TWIST1, RARB, MYO1B, ERRFI1, TSHZ1, ZNF395, PRR16, IRAG1, HIC1, HES4,
SNX30, LRAT, AK5, FAM107B, MAFB, FOXC1, TMEM140, GALNT12, AGT, VLDLR, PRSS12, ITGBL1, ATP8B1, GFPT2, KHDRBS3, IER3, SLC2A12, TAPT1-AS1, HLX, CASP1, PRELP, SEMA5A, ARRDC4, ROBO1, PRKD1,
STT3A, LRRTM2, DDX60, LIMA1, SSX2IP, HECTD3, OPTN, NR4A2, GAS6-AS1, SLC27A3, FOS, PC, F2RL2, ZSWIM6, LPAR3, IMPA2, NCALD, NPTX1, HERC5, EML1, CCN5, PLEKHA4, SDC4, SLC16A7, NR3C2,
PSTPIP2, SGCD, ZFPM2, CDC42-IT1, EGR1, NTN4, KLHL13, TBL1XR1, ACVR1C, POLR2J2, SYTL2, PPM1L, FBLN5, IRF7, PDGFC, CTNNAL1, SCAI, CCN2, WDR91, ANXA11, IRF1, PPP1R3D, CPED1, CCN1, PXK,
PLAU, IRS2, MLLT3, ETV1, CEBPD, IGSF10, TMT1A, CHN1, ZNF559, SAMD5, ACOX2, KCTD11, KAZN, STIM2, TMEM200B, B3GALNT1, EGR3, IER2, LGALS3, CRISPLD1, COL8A2, PMS2P9, LXN, PLCB1, AHNAK2,
PMAIP1, KCNT2, PLEKHH2, GMDS, CARD16, OLFML2B, FRMD6-AS1, MYH10, NR2F1, EGFEM1P, PDE4DIP, TPD52L1, JUNB, COL13A1, GPRC5A, SLITRK6, EVA1A, PALM2AKAP2, TUBB2A, KLF5, TRIB2, PLAAT4, TRIM59, PEAR1, SERPINI1,
PDGFD, NFYB, AQP3, TSGA10IP, MAP2K3, CNFN, DSEL, UGCG, MORF4L2, SOCS2, ZNF514, IL17RD, GALNT10, PDK4, HECTD1, SEPTIN11, OLFML2A, ARL4A, NAMPT, DHRS3, COL11A1, FLRT2, IFIT2, STON1, C1RL-AS1,
TMEM178A, FAM184B, PPP1R3C, SPRY2, GREM1, NFKBIZ, PIP4P2, TLCD2, FOXQ1, TRIM47, PSMB9, LMO4, RHOBTB1, INSC, GNB4, TLR3, P3H2, DHH, MX1, OLFML1, ITGA4, RCAN2, MAMLD1, PRXL2C, LDAF1,
EPDR1, FHL2, BCHE, SH2B3, NAIP, FRMD6
